Organism: Homo sapiens
Source: Enrichr library LINCS L1000 Chem Pert Consensus Sigs
Set type: genes differentially expressed after treatment with a drug or compound
Resource: https://maayanlab.cloud/sigcom-lincs/#/Download

Up-regulated or higher (241):
TFF1, CRYBG1, CFD, SLC26A2, IRS2, TRIO, TUBB2B, SEMA3C, KRT17, PTN, TIPARP, ADIPOQ, TP53I3, RNF128, TGM2, ASCC3, ACKR1, MGLL, DSP, ADCY9, PIGG, ABCA3, NTRK2, TPSAB1, GPX3,
DNAJC12, TRIM14, MLPH, ALOX15B, PERP, CEACAM1, CRKL, FLRT3, KANK1, SPINK1, SYNM, HSPB8, TRIM22, NEBL, TMEM164, ITIH5, SCPEP1, TENT5A, CRK, CGA, ISOC1, MBOAT7, TBX3, PIP, SLC16A6,
MALL, PIK3C2B, KRT18, ATP1A2, CDH1, RBM34, PTCH1, RFX5, DUSP4, SLC24A3, DOCK9, ERMP1, LAMB3, AQP1, SLC12A2, EDN3, CPA3, LYPD3, KRT14, NOVA1, MYOF, MATN2, NFATC3, KIF5B, SLC38A1,
SCGB2A2, OSBPL10, NRCAM, PBX3, NR4A2, LMO3, AGR2, TPP1, SFTPA2, CCNG2, MAP7, DEGS1, LRP10, UNC13B, CA12, MLLT3, RASA4, GBP2, RANBP2, SCGB1D2, CDH17, ARHGEF3, MREG, QPCT, PIK3R3,
GSN, PCNA, PCDH9, ACSL3, ALDH3A2, KRT20, PPL, TFF3, FCGBP, ABAT, FAS, COL4A5, AKR1C3, PNISR, SCNN1A, CXCL13, MDM2, PBX1, TCTA, TPD52, SIDT2, GPRC5A, TMT1A, TIGAR, VAMP1,
ZFC3H1, RET, MED13, ZZEF1, SCRIB, CDKN1A, CIDEC, NRIP1, PEG10, EPB41L3, CD9, ARL6IP5, CEMIP2, GPD1L, SELENOP, NME3, CTSA, TRPS1, SPATA20, LRP4, ROBO1, SPINK2, POSTN, TSPAN13, DDB2,
PODXL, RBM47, PIK3IP1, FXYD3, TNFRSF10B, RAD51C, CANT1, GJA1, APOD, HTATIP2, NACC2, TPSB2, CXCL14, MRTFB, FBLN1, BLCAP, ANOS1, SEMA6A, NFIB, TTC39A, FAM50A, SLC39A6, EIF4G3, ABCG1, MAOA,
C3, RABEP2, HOPX, FDXR, COLEC12, TSPAN1, SCUBE2, LGALS3BP, CTNND2, MAF, EPS8L2, MINDY1, HSPA4L, GABRE, COL4A6, LPL, LDOC1, FABP4, ABCC3, GPATCH8, ADIRF, SLC35D1, MID1, BAG3, UGDH,
AHNAK2, CAST, MGP, MYO6, THBS4, MVP, CRABP2, PON2, NSDHL, GSTM3, IP6K2, CEACAM6, USP7, CHGB, SLC30A1, AREG, SERPINB5, CHRDL1, INSM1, ZMAT3, EXOC7, ITGA7, GDE1, TOB1, DLG5,
OAS3, CPE, SFRP1, IFI27, ITM2A, CXADR, TAP1, COL15A1, BTG2, ZNF185, ITGA3, TGFBR3, SESN1, HPGD, LPCAT1, VAMP8

Down-regulated or lower (244):
ABHD10, ACP5, ACSM3, ADH1C, ADM, AHSG, AK4, ALCAM, ALDH1A1, ALDH1A2, ALDH2, ALPL, ANG, ANP32E, ANXA10, APOBEC3B, AQP9, ARRB2, ASNS, ATF1, ATF4, AURKB, BANF1, BGN, BHMT,
BIRC5, BMP4, BRCA1, C6, C7, CBS, CCDC198, CCN4, CCNA2, CCNB1IP1, CD200, CDC20, CDC45, CDC6, CDH2, CDT1, CEBPG, CEMIP, CHAC1, CHCHD2, CHEK2, CLDN10, COL6A1, COL6A2, COLEC11,
CPB2, CPVL, CREB3L1, CRYM, CXCL1, CXCL12, CXCL2, CXCL5, CXCL6, CXCL8, CYP27A1, DACT1, DAPK1, DCK, DDIT3, DDIT4, DEFB1, DEPP1, DKK1, DLGAP5, DNAJB1, DNAJC22, DNTT, DOK5, DPYD,
DPYS, DUT, EIF4EBP1, EIF5, EIF5A, EMX2, ENO2, ENPP2, ETS2, EVI2A, EXOSC5, F2RL1, FCN1, FCN3, FGFR3, FGFR4, FMO3, FXYD2, FXYD5, GADD45B, GAPDH, GATA6, GATM, GCA, GCH1,
GINS1, GINS2, GSTA1, GSTO1, GUCY1B1, GYPC, HDAC9, HMGB2, HNMT, HNRNPL, HPRT1, HSPD1, ICAM2, IDH2, IFITM3, IGFBP1, INHBA, INHBE, KDELR3, KIF15, KLF2, KLF6, LCK, LCN2, LDB2,
LMCD1, LMO4, LOX, LRRC17, LTF, LYZ, LZTFL1, MAD2L1, MAGEA3, MAGEA6, MAL, MAT2B, MCM2, MCM5, MIS18A, MPP1, MTHFD2, MUC16, MUC5AC, MYBL2, MYC, NEK2, NID1, NID2, NLE1,
NPM1, NR1H4, NREP, NRGN, NT5DC2, NUSAP1, OAT, P4HA1, PAH, PAK1, PCK2, PDGFRA, PDLIM2, PDP1, PEA15, PHB2, PHGDH, PIMREG, PLAUR, PLK1, PLOD2, PLSCR1, POLE2, PPIF, PPP1R15A,
PPP2R3C, PRIM1, PRMT1, PROM1, PRR16, PSAT1, PSMC3, PSPH, PYCR1, RAD51, RAPGEF5, RASGRP1, RBM3, RBP1, RCAN1, RFC2, RFC3, RFC4, RGS2, RGS4, RHOB, RMI1, RNF130, RNF138, RPA3,
RPS5, RRAGD, RRS1, RSL24D1, S100A12, SCML1, SELL, SERPINE1, SF3A2, SHMT2, SIVA1, SLC25A14, SLC27A5, SLC38A4, SLC3A1, SLC3A2, SLC4A4, SLC7A1, SMAGP, SORBS2, SORBS3, SPC25, ST3GAL6, STC2, STEAP1,
TAGLN2, TBX2, TCF21, TDO2, TFR2, THBS1, THBS2, TIPIN, TLR4, TPM4, TRIB2, TRIB3, UBE2C, UGT2B28, USP1, VCAM1, VCAN, VRK1, WDR74

Gene list: Danusertib
